Organism: Homo sapiens
Source: Harmonizome dataset CM4AI KOLF21J CRISPRi Gene Perturbation Atlas
Set type: gene perturbation
Association: gene-gene perturbation associations by differential expression of gene A following perturbation of gene B
Measurement: gene expression by RNA-seq

Increased expression (229):
MEIS2 CLDN23 TRIM73 PDGFRA ZNF404 RBM20 ETV7 MARCHF10 DISP2 TRAF3IP3 KLHL1 C10orf67 KCNG2 BGN LRRC66 NPFFR1 SIGLEC15 C11orf87 ALOX15 ADH1A LHX6 ASMT PDILT UNC13C CBLIF
ERBIN BTK DEFB131B CD160 AADACL3 PON1 CCDC9B PHETA1 OR2B2 MYBPC3 HORMAD2 PCDHB7 MUC5B SNPH ZNF556 DSG3 GNAT3 C9orf152 ACP7 PSCA SOWAHB SFTPB ADAMTSL5 CFAP107 CACNA1F
GFAP HTR4 CFAP206 SLC23A3 CA6 ODAPH NRROS WNT8B SPINK6 LMNTD2 SAA1 SBSN NR0B1 MS4A13 CCR3 EXOC3L1 LDB3 ESR1 AVPR1A C6 CAPN8 PAPOLB PDC MYEOV FCMR
ARMCX5-GPRASP2 PRDM7 COX8C FGFBP1 STX11 UNC93A HAPLN2 NPIPB9 TPBGL GJA9 SIX2 HRH4 FGF22 FAM167A MS4A4A NPPC SERPINA10 KLHL35 P2RY8 MSX1 C3orf80 THPO TNFRSF18 PTGDR2 PCDHB10
GABRB2 EFHB FPR2 SPATA31A6 LRRC32 NOX3 TMEM61 TPSB2 KCNF1 TREH CLEC4G LOC107986837 CYS1 ENTPD3 S100Z ADGRA1 DUSP26 NPIPB15 PCDHGB2 CCL25 KCNK7 TSNAXIP1 DNAJB13 EDN1 TESPA1
LOC124900192 HCLS1 MCCD1 BCL2L15 CLEC1A NOTCH4 ESPNL GBX2 LMX1B CCDC78 GOLGA8H GOLGA8N NLGN4X CTSO EGR4 AMN SCNN1B ACSBG2 HTR1B PDCD1LG2 PRSS38 NT5C1A NT5C1B OR52N4 AVP
MNX1 LOC124904542 TNFRSF6B LANCL3 ANGPTL3 ANGPTL6 NXF3 ANXA9 TGM6 ACAN GRM6 BTBD17 H3-7 C20orf144 ACY3 ITIH2 SLC44A4 ITIH3 ZNF593OS HES2 MIXL1 TPRX1 TMPRSS13 FOXP3 C19orf84
MAEL ACKR1 LITAFD TBC1D26 CIMIP7 CIMIP2A ERMN CATSPERH PHOSPHO1 POTEI POTEF GATAD2B FAM240A ZBED6 EPN3 RHAG OR11G2 HHIPL2 CHRM4 ZNF175 DUSP2 PLCXD1 APH1A DES APBB1IP
AMZ2 VLDLR ANKS1B FBXO4 LAD1 NBPF10 CRLF2 CCDC121 SHOC2 TBL3 PALM2AKAP2 RANBP3 AK4 TMEM63C EPC1 PPFIA2 OSBPL3 SEC63 DUSP19 TRIP10 SMARCD1 RASSF1 CAPN6 MPZL3 ZNF610
SLC51A PMF1 NRG1 LRP11

Decreased expression (126):
TRIM38, MASP2, PHETA2, CDNF, BMP8B, TNK1, GEMIN2, FGF18, USP34, SULT2B1, SPATA32, CDK5RAP3, U2AF1, PCDHA6, FAM43B, GOLGA6L4, ACOX2, PADI2, EGFLAM, KCTD4, BMP8A, PROB1, GABRA1, DUSP10, HYAL3,
USP50, RGPD3, TNFSF4, SPINK2, ALDH1A2, LMO2, WDR24, GALNT5, KCNK2, TERB1, RUMY3, DRC10, SNORC, MDGA1, KLK6, BCL2L10, GDPD3, PHF24, POGK, GLYATL1B, TYMP, CCDC183, TBXA2R, LYG1, ZNF784,
NOAZFP, PRR15, BST1, SPMIP2, ACSL5, ARMC5, TBC1D30, ZNF502, PKP2, CCDC59, ZNF445, TGFBR3L, NUDT4B, RPH3A, ERICH6, DHRS13, LLPH, SNX17, PLEKHG6, ETF1, KCNN3, TCEAL4, RPL13, KLRD1, KLF3,
LHCGR, SPINK8, DOC2B, ANKRD24, RUMY2, RFLNB, FRS3, ATP5F1E, ANTKMT, AIP, GTPBP4, TAC3, SMIM26, RPS16, RPL24, CSRP1, SPAG4, AOAH, FAM199X, TIAL1, ZNF511, ZNF37A, MAPRE1, MRPS6, EIF3E,
NEK6, BTF3L4, KRAS, HMGXB4, SPATS2L, ENO3, GLB1, CRYBG1, C12orf75, YBX1, TPI1, ITGAV, TMEM169, TEDC2, ERMARD, CDC27, CCT7, CFAP20, FRAT2, HTR1F, EAF2, GAL3ST4, SLC6A8, HSD17B6, QTGAL,
RFC4

Gene set: HSPA2
heat shock 70kDa protein 2.  (NCBI Entrez Gene Database, 3306)
